Gene list: SPTLC1
Organism: Homo sapiens
Source: Harmonizome dataset CM4AI KOLF21J CRISPRi Gene Perturbation Atlas
Set type: gene perturbation
Association: gene-gene perturbation associations by differential expression of gene A following perturbation of gene B
Measurement: gene expression by RNA-seq
serine palmitoyltransferase, long chain base subunit 1. This gene encodes a member of the class-II pyridoxal-phosphate-dependent aminotransferase family. The encoded protein is the long chain base subunit 1 of serine palmitoyltransferase. Serine palmitoyltransferase converts L-serine and palmitoyl-CoA to 3-oxosphinganine with pyridoxal 5'-phosphate and is the key enzyme in sphingolipid biosynthesis. Mutations in this gene were identified in patients with hereditary sensory neuropathy type 1. Alternatively spliced variants encoding different isoforms have been identified. Pseudogenes of this gene have been defined on chromosomes 1, 6, 10, and 13. [provided by RefSeq, Jul 2013] (NCBI Entrez Gene Database, 10558)

Increased expression (174):
ITIH3, DSG3, FOXR1, MUC5B, CLEC19A, GLUD2, PGAM4, RSPH6A, MN1, CD19, IGFL3, TRH, VWA5B2, VCX2, EGFLAM, MYBPHL, ENPP6, OR5P3, ARHGAP36, TUBB8, THRSP, ITIH4, RNF39, MYL4, AIPL1,
SLC39A12, TREML2, MUC22, NPIPA8, LRRIQ4, SHE, TRIM42, DLX4, SLC28A3, RGPD3, UBA7, FSCN2, GNAT1, FOXL1, CYP26C1, FAM228A, SRPK3, BDKRB2, ACSL5, TMPRSS3, PNLIPRP2, LTB4R2, ALDOB, H3-5, RAB6D,
MYOCOS, CLXN, CBY2, GARIN5B, LOC122526780, NOTCH2NLB, ADAMTSL4-AS2, HNF1A, PRG4, COX8C, RLBP1, PCDHB11, NXPE1, MAZ, NR1I3, DMBX1, MIP, RUNX3, FAM186A, MYOT, EXOC3L1, CCR4, C7orf57, C9, PGA3,
VCX3A, GPR83, CIMIP7, OXGR1, LMOD3, TRIM55, APOC4, NPBWR1, SLC6A13, KCNF1, OR1M1, SLC7A9, THTPA, SERPINB10, OTC, POF1B, EDN2, ZNF132, KCNK3, MS4A7, SEC14L4, COL17A1, LPCAT1, ZNF831, CXorf58,
POU4F1, FAIM2, LY6G6D, SH2D1B, TCAP, SLC38A3, NCR3, SLC6A20, CTSS, NT5C1B, PRSS33, IGF2, EVPLL, CCL27, SLC27A1, NIFK, FUT5, KCNJ15, STEAP4, SPAG8, THEM5, KCTD4, EPHB3, HEPN1, GREM1,
SPDYE2B, DNAH8, NLRP6, PSORS1C2, MAEL, SPRN, CHRNA10, PLA2G4D, OR9Q1, PDCL3, PRRX1, ABCA10, MAPK11, TEX2, ALG6, ZCCHC9, IHO1, ZFAND2A, CABYR, IFFO1, ARHGEF3, LPAR5, EIF3E, ATP5MF, IL18R1,
CATIP, YBX3, DTL, NDUFS2, GPATCH11, A1CF, ZNF253, IMMP2L, CHTOP, GLIPR1, BAAT, ZBTB4, PEA15, LAMTOR1, PTPMT1, UQCRB, RPRD1B, ALYREF, LHPP, IWS1, EIF3L, DLGAP5, SLC71A1, ANAPC13

Decreased expression (105):
STAG3, GYS2, PARP15, BIN2, SPTLC1, SLC6A3, CD96, COL4A1, GJA5, ZMYND10, PCDHGA11, ALOX15, RGPD5, SPHK1, FNDC7, CCL5, SERTM1, NME8, CASP4, SPINT2, GGN, NTNG2, ADRB2, OSCP1, RAD21L1,
MYH7B, PDCL2, CASKIN1, WNT9B, FAM107A, RASA4, TMPRSS6, RGMB, C10orf105, CNNM1, FMO1, S1PR5, EBPL, MSX1, KLHL9, NHS, IFIT1, SLC25A11, DLGAP1, PLA2G5, AOPEP, SUGP1, ZNF230, PPP2R5B, SFRP1,
USP37, SRGAP2C, ACOX2, KEL, GTF3C5, KHDC1, SH3RF1, ZNF326, RNF38, CCT6A, CR2, KCNAB3, NR1I2, GTF3A, CR1, DLG5, UBR5, ANKRD50, CBLN1, IL3RA, CLMP, XRCC6, CASP9, DAPK1, RBM18,
PRSS48, SLC35F1, TXN2, QPCTL, CD36, BEX5, SDR42E1, FOXO6, ARFGEF3, POLR1E, RMND1, NRIP3, MOB3B, PDPK1, LNX1, CEP95, FBXO10, ZZZ3, ZNF212, HJV, WASHC1, EPOR, ZRANB1, WDR7, RCAN1,
NDST1, DICER1, ARMC8, DIMT1, UBLCP1
